Organism: Homo sapiens
Source: Enrichr library LINCS L1000 Chem Pert
Set type: genes differentially expressed after treatment with a drug or compound
Resource: https://clue.io/

Up-regulated or higher (104):
- ABCG1 (ATP binding cassette subfamily G member 1)
- ADAMTS5 (ADAM metallopeptidase with thrombospondin type 1 motif 5)
- AHNAK (AHNAK nucleoprotein)
- ALDOC (aldolase, fructose-bisphosphate C)
- ARHGEF3 (Rho guanine nucleotide exchange factor 3)
- ASRGL1 (asparaginase and isoaspartyl peptidase 1)
- BAMBI (BMP and activin membrane bound inhibitor)
- BTG2 (BTG anti-proliferation factor 2)
- CCR1 (C-C motif chemokine receptor 1)
- CDC42 (cell division cycle 42)
- CDKN1C (cyclin dependent kinase inhibitor 1C)
- CGRRF1 (cell growth regulator with ring finger domain 1)
- CLDN3 (claudin 3)
- COL1A1 (collagen type I alpha 1 chain)
- CPM (carboxypeptidase M)
- CTBP2 (C-terminal binding protein 2)
- CYP1B1 (cytochrome P450 family 1 subfamily B member 1)
- DACH1 (dachshund family transcription factor 1)
- DMXL2 (Dmx like 2)
- DNM3 (dynamin 3)
- DUSP6 (dual specificity phosphatase 6)
- EEF1A2 (eukaryotic translation elongation factor 1 alpha 2)
- EMX2 (empty spiracles homeobox 2)
- ERBB4 (erb-b2 receptor tyrosine kinase 4)
- ETV1 (ETS variant transcription factor 1)
- F13A1 (coagulation factor XIII A chain)
- FAM107A (family with sequence similarity 107 member A)
- FAM117A (family with sequence similarity 117 member A)
- FEZ2 (fasciculation and elongation protein zeta 2)
- FOXO4 (forkhead box O4)
- GLIPR1 (GLI pathogenesis related 1)
- GRIA2 (glutamate ionotropic receptor AMPA type subunit 2)
- H2AC6 (H2A clustered histone 6)
- H2BC12 (H2B clustered histone 12)
- H2BC12L (H2B clustered histone 12 like)
- H2BC5 (H2B clustered histone 5)
- HERPUD1 (homocysteine inducible ER protein with ubiquitin like domain 1)
- HEY1 (hes related family bHLH transcription factor with YRPW motif 1)
- HMG20B (high mobility group 20B)
- ID2 (inhibitor of DNA binding 2)
- IFI27 (interferon alpha inducible protein 27)
- IRF8 (interferon regulatory factor 8)
- KRT17 (keratin 17)
- KRT18 (keratin 18)
- KRT7 (keratin 7)
- LDOC1 (LDOC1 regulator of NFKB signaling)
- LGALS1 (galectin 1)
- LGMN (legumain)
- LIMCH1 (LIM and calponin homology domains 1)
- LRP10 (LDL receptor related protein 10)
- LTF (lactotransferrin)
- MAPT (microtubule associated protein tau)
- MCL1 (MCL1 apoptosis regulator, BCL2 family member)
- MEGF9 (multiple EGF like domains 9)
- MICAL2 (microtubule associated monooxygenase, calponin and LIM domain containing 2)
- MLF1 (myeloid leukemia factor 1)
- MMP7 (matrix metallopeptidase 7)
- MPPED2 (metallophosphoesterase domain containing 2)
- MSX1 (msh homeobox 1)
- MXI1 (MAX interactor 1, dimerization protein)
- MXRA5 (matrix remodeling associated 5)
- NEBL (nebulette)
- NEDD9 (neural precursor cell expressed, developmentally down-regulated 9)
- NOTCH2 (notch receptor 2)
- OLFM1 (olfactomedin 1)
- PALLD (palladin, cytoskeletal associated protein)
- PCSK1N (proprotein convertase subtilisin/kexin type 1 inhibitor)
- PFKM (phosphofructokinase, muscle)
- PFN2 (profilin 2)
- PLA2G15 (phospholipase A2 group XV)
- PNMA8A (PNMA family member 8A)
- POSTN (periostin)
- PRKAR2B (protein kinase cAMP-dependent type II regulatory subunit beta)
- QPCT (glutaminyl-peptide cyclotransferase)
- RAB31 (RAB31, member RAS oncogene family)
- RAB4A (RAB4A, member RAS oncogene family)
- RARRES1 (retinoic acid receptor responder 1)
- RPS6KA1 (ribosomal protein S6 kinase A1)
- SCD5 (stearoyl-CoA desaturase 5)
- SCGB2A1 (secretoglobin family 2A member 1)
- SCGB2A2 (secretoglobin family 2A member 2)
- SCNN1A (sodium channel epithelial 1 subunit alpha)
- SCPEP1 (serine carboxypeptidase 1)
- SEL1L3 (SEL1L family member 3)
- SFN (stratifin)
- SFRP4 (secreted frizzled related protein 4)
- SOX9 (SRY-box transcription factor 9)
- SPON1 (spondin 1)
- SRGN (serglycin)
- STAT1 (signal transducer and activator of transcription 1)
- SULF1 (sulfatase 1)
- TACSTD2 (tumor associated calcium signal transducer 2)
- TMPRSS3 (transmembrane serine protease 3)
- TNFSF10 (TNF superfamily member 10)
- TPBG (trophoblast glycoprotein)
- TPM2 (tropomyosin 2)
- TPP1 (tripeptidyl peptidase 1)
- TRPS1 (transcriptional repressor GATA binding 1)
- UCHL1 (ubiquitin C-terminal hydrolase L1)
- VWA5A (von Willebrand factor A domain containing 5A)
- WARS1 (tryptophanyl-tRNA synthetase 1)
- WFDC2 (WAP four-disulfide core domain 2)
- WT1 (WT1 transcription factor)
- XIST (X inactive specific transcript)

Down-regulated or lower (71):
ACAT1 ADGRA3 AEBP1 AKT1 ALDH5A1 AQP3 BZW2 C1QBP CALD1 CASP7 CCNA2 CD99 CDC25A CDK1 CEACAM6 CEBPA CEMIP CMAHP DCK DDX3Y DLK1 EIF1AY EIF5A EPHA3 FABP5
FGA FGB FGFR3 FGG FOSL1 GLUD1 HACD3 HMGA2 HMGB2 HMGB3 HMGCS1 IGFBP5 IGLL1 ITGB5 KDM5D KRT13 LGALS3BP MAD2L1 MAOA MKI67 MYO1B NME4 NNT NR1H2 PCLAF
PKP1 POLE2 PPIF PRDX4 PSMG1 RBPMS RPIA RPS4Y1 RRM2 S100A7 SELENBP1 SERPINF1 SKP2 TF TIMP3 TLCD3A TP53 TTR TYMS UBE2C USP9Y

Gene list: LJP008 HEPG2 24H-pracinostat-0.37
